Organism: Mus musculus
Source: Enrichr library RNAseq Automatic GEO Signatures Mouse
Set type: genes differentially expressed between conditions of a GEO RNA-seq study

Up-regulated or higher (250):
Gm4847, Fkbp9, Rfc3, Slc22a23, Bcl2l11, 2610042L04Rik, Tmem63a, Cyp2j12, Rai14, Socs2, Cish, Tacstd2, Eed, Cd74, Cpe, Trmt9b, Tipin, Pamr1, Arhgap45, Itgam, Ppil1, Ermn, Siglec1, Alcam, Penk,
Mag, Adamts4, Plxnb3, Aqp1, Cybb, Adamtsl1, Prkab1, Ifit3, Xaf1, Ca2, Tnfrsf11b, Fst, Ifit3b, Maml3, 1810009A15Rik, Grp, Tspan2, Rtp4, Akr1c14, Erbin, Gatm, Mgst1, Prickle1, H3f3a, Fmo6,
Sh3bp4, Lama3, Hexb, Trim59, Thbs2, H1f2, Gpr37, Cd180, Myzap, Zfp36, Ca13, Rhog, Mphosph6, Trf, Cysltr2, Cdk19, Wnt5a, Fa2h, Oxtr, Frmd4b, Ifitm3, Ghitm, Scamp2, Efna1, Csn2,
Ctsc, Kcnq1, Pbk, Ccr2, Gpnmb, Ndrg1, Fcrl2, Swap70, Gm16867, Ugt8a, Cd36, Zfp125, Neurod4, Tmem278, Fxyd5, S1pr5, C3ar1, Deptor, Qdpr, Gm9892, Gm21970, Ifrd1, Ppfibp2, Apoo-ps, Cldn11,
Gvin-ps4, Gvin3, Itgal, Ado, Kcnh8, Ifit2, Vsir, Sult1e1, Kcnv1, Akr1c13, Nabp1, Mt1, Cartpt, Itgb2, Ccnd1, Tmem132e, H2-Aa, Mob3b, Ifi27, Tmsb4x, Trpm1, Mbp, Tns4, Cradd, Lpar1,
Glis3, Gjc3, Serpinb1a, Ccn3, Pllp, Itgb4, Gbp8, Map6d1, Creb5, Cldn10, Ebf3, Spta1, Sytl2, Plp1, Cx3cr1, Adgrf4, Sun2, Evi2a, Mafb, Zfp534, Cdh5, Macrod1, Bcas1, Tgfb2, Myo16,
Gpr83, Lyn, Grem2, Pla1a, Fth1, Patj, Ctss, Spp1, Ttyh2, Tlr3, Dram1, Gm14444, Sema3g, Apobec1, Npas4, Elovl7, Oat, Pde7b, Olfml2a, Filip1, Stc1, Nmbr, Irf4, Tac2, St6gal1,
Myo1e, Pkp3, Tifa, Syt15, Sox10, Ppef1, Cdh20, Trhde, Cldn23, Mal, Opalin, Septin4, Gab1, Mog, Nts, Enpp6, Litaf, Cpm, Ly6a, C1qb, Vxn, Fos, Mx2, Mpzl1, Sgk1,
Gjc2, H2-Eb1, Arpc1b, Mobp, Dhrs3, Resp18, Nupr1, Siglech, Btg2, Cited2, Plscr1, Galr1, Cd24a, Csf2rb, Ighmbp2, Zfp36l2, Id2, Ca7, Nlrp3, Fzd10, Id3, Foxq1, Lrat, Kiss1, C1ra,
Dio2, Steep1, Pdyn, Vamp8, Mki67, Fyb1, Plek, Oasl2, Npnt, Dusp1, Lrig3, Slc44a1, Ccl12, Fjx1, Dock1, Cnp, Rell1, Apol7e, Zfp993, Erbb3, Rbp4, Rassf4, Gbp11, Npy2r, Aspa

Down-regulated or lower (250):
Gm10284, Hspa13, Ptchd1, Slc6a3, Naa16, Slitrk4, 1500009L16Rik, Pnoc, Usp51, Ldlrad4, Adamts2, Barhl2, Dbpht2, Gnaz, Rps6ka6, Zbtb44, Hcn4, Akap5, Zfp462, Grin2d, Crtac1, Zfp804a, Tent4b, Dlx2, Rnf19a,
Rgs19, Gnai1, Rtl9, Vcan, Agtr1a, Nptxr, Gpr158, Gm45062, N4bp1, Pcdh17, Drd2, Srgap1, Rln1, Gdf6, Prr14l, Trim62, Lrrc9, Pcdh11x, Slc30a7, Dennd5b, Scyl2, Tfg, Nedd9, Lef1, Hspa1a,
Dgkk, Usp49, Pwwp3b, Sap130, Mast4, Cacnb3, Gng2, Atp5mc1, Magi2, Gfod1, Tmem214, Pcdh7, Gm28035, Mblac2, Cul4b, Tcf7l2, Unc5b, Tox2, Rfx3, Bend7, Pcgf3, Gm8116, Wif1, Hmga1, Grid1,
Sec24d, Kcnj6, Zfhx3, Lamp5, Rxrg, Tro, Tmem74, Sv2c, Gad1, Ncoa1, Tmed8, Slc22a3, Syndig1l, Elapor1, Gm17709, Scube1, Bcl6, Stum, Gpr101, Thrb, Glo1, Dgkh, Pak3, Nmur2, Banp,
Gm16485, Sst, Tac1, Wnt2b, Scai, Rxfp1, Chd5, Zdbf2, Rybp, Nr4a2, Dcakd, Vgll3, Nr5a2, Nop56, Lyrm9, Sarm1, Skil, Cacna1g, Gm6352, Nrxn3, Rab27b, Trp53i11, Trpc5, Csmd2, Ngfr,
Slc44a5, E130308A19Rik, Fndc9, Gse1, Pou2f2, Zmym1, Zfhx4, Gprin3, Esr1, Trarg1, Rph3a, Stk26, Syt17, Stip1, Sema5b, Gpr68, Ago2, Bcl9, Map3k15, Dcun1d3, Gabre, Prlr, Rab3b, Gm45194, Tbx19,
Ago3, Chst11, C77370, Oprm1, Tesc, Tspoap1, Chodl, Gabrq, Moxd1, Sos1, AF529169, N4bp2, Kcnk2, Hacd3, Prrc2c, Npy1r, Amotl1, Tmx4, Htr3b, Xkr4, Fam90a1b, Nos1, Olfm2, Zc3h12c, Pcdha2,
Greb1, Raph1, Fam91a1, Rxfp2, Nudt11, Eif4e3, Rbm12, Frmpd4, Tmem178, Pmepa1, Lrrc55, Adamtsl2, Sema4a, Cyp51, Stx3, Ippk, Hdc, TMEM28, Crkl, Zfp52, Mtcl2, Jakmip3, Prok2, Col2a1, C2cd4c,
Scml4, Htr1d, Map3k2, Pspc1, Nlk, Ecel1, Klhl28, Kntc1, Nyap2, Mastl, Metap1, Sstr1, Prph, Peg10, Ksr2, Lrrc75b, Sphkap, Dnah1, Pgap1, Zfp780b, Bmp3, Elovl2, Fsd1l, Cmip, Zfp800,
Gm9903, Pcdhb8, Parm1, Rbms3, Pgr, Pramel4, Sytl4, Nhlh2, Unc5d, Tmem114, P4ha2, Shisa6, Gfra1, Rab3c, Brd4, Alg2, Get1, Dlx1, Brs3, Pip5k1b, Vapb, Glce, Vwc2l, Crabp1, Ccdc85a

Gene list: Arcuate Kiss1 Dense Strong GSE122291 1
Study: GSE122291
